A549 NAVITOCLAX 10UM 24H
Homo sapiens, Enrichr library Sciplex Drug Perturbation Signatures 2025

Set type: genes differentially expressed after treatment with a drug or compound
Resource: https://jaspar.elixir.no/

Up-regulated or higher (499):
BCAT1, CENPE, HYCC2, RORA, PFN1, DOCK7, SAMD4B, UBASH3B, TFPI2, SNX5, SERPINE1, STIP1, SMC3, TLN1, GDI2, ASAP1, NOLC1, RPS5, DYNC1I2, RPL4, MYH9, ILF3, PA2G4, DDX56, CTBP2,
UBL4A, S100A6, DOCK5, NHSL1, SAMD4A, AHNAK, MORF4L2, GPC1, DUSP5, POLR3B, FAM193A, MACF1, THSD4, ACTN4, FDPS, H4C3, NOC2L, PUF60, SNRPA, CABIN1, ARPC2, SEC62, USP47, TGFB2, TOP1,
BABAM2, STT3A, PABPC1, RPL19, EEF1A1, ITGA2, ATP2B1, ELK4, RPL28, AUP1, BCL9L, SMG6, LYPLA1, NIBAN1, IBTK, CLDN1, ACAD10, AGO2, CCNJL, BFAR, CORO1C, RPL3, SMAD5, CEP290, TRIM28,
CAPN2, TUBB, FLNB, TMED3, NQO1, AKAP12, NOL10, RPLP2, ARHGDIA, SUMF1, PRKDC, EZR, AP2B1, LIMCH1, NOP58, S100A11, WASF2, YWHAB, CSGALNACT1, LRRFIP1, TAF15, NRG1, UBE2N, WARS1, HSPA9,
WNT7B, PDIA6, SRP72, SPIRE1, NIPBL, HDLBP, PREPL, NHS, UBA1, MYADM, NTN4, DNAJC10, GFPT1, NKTR, GART, SARS2, PTMS, ITGAV, EPHB2, EEF1D, EHD1, SLC38A1, PIBF1, ZZEF1, PDPR,
KIFC3, CMIP, DSTN, CAMSAP2, HSP90AB1, EIF4G1, MAPK8, DST, SLC35F3, DDX51, CDC27, HRNR, TRAM2, FAT1, EIF5AL1, CLTC, HMGA1, UGGT2, NIBAN2, CARS1, YARS1, HS2ST1, HSPA5, ETS1, AGR2,
PROSER2, DYNC1H1, ANKRD11, RALGAPA1, ZFC3H1, AUTS2, SUMO2, RAN, ATIC, RBCK1, FUBP3, SPRED2, AARS1, DHX34, IMMP2L, SLC35B4, CISD3, EGFR, NALCN, BDP1, MCFD2, RPS24, REV3L, COMT, TUBA1B,
POLR3D, CBL, USP54, TNFRSF10A, RDH11, ARPC3, TMEM156, SSR3, ITGA3, EIF3I, ARF1, PTBP1, DYNC1LI2, RPL8, CAVIN1, CLINT1, CNOT10, SLC38A12, LRPPRC, ITGB1, PDPK1, USP36, ZFR, COPB1, ANXA2,
PLEC, GPBP1L1, KIF5B, FLOT2, PLS3, KDM5B, MORC4, SND1, XPO6, GARRE1, FLNA, EIF4E, DDB1, SUCLA2, NRP1, IGF2BP2, SBNO2, RPL27A, FBXW7, STAT3, NBAS, ANKRD33B, S100A10, SRGAP1, NOL11,
RPL18, DNAJC7, NDUFA12, USO1, SEC24D, MARCHF7, IER3, MTHFD1L, TRPC4AP, BTBD10, PARP4, NAA15, ARGLU1, AXL, ANP32A, SESN2, NEBL, CD81, ERRFI1, NSMCE1, GLI2, ASPH, LRP1B, TFPI, CTPS1,
HSP90AA1, CCND1, EREG, SAFB, P4HB, ASXL2, SF1, BRD4, RBM15, TTC17, NEDD4, CEBPG, INVS, POTEF, PHPT1, MGA, HNRNPU, USP53, TRAK1, ACTG1, KMT2E, SNX6, NCBP3, LRRK1, EIF3A,
TPR, TMEM41B, NACC2, NUP205, COPE, AAK1, FNDC3B, MTREX, PSMC3, ARHGAP11A, TMED10, NPAS2, EFL1, GPS2, SH3KBP1, XPO1, HSP90B1, GPRC5A, CTNNA1, CD55, RPS14, FYCO1, IFT54, EIF4EBP1, SLC1A4,
IPO7, DIAPH2, CTSL, CHCHD10, NAV3, NUAK2, WAC, RUVBL1, BIRC3, PYGB, SATB2, HERC4, HSPD1, AKR1C3, TRIM16, HM13, PDIA5, CHD4, NIN, ANK2, RPL15, PHGDH, VPS72, COPA, RSL1D1,
GLIS3, VKORC1L1, SLC38A2, HSPA13, VIM, ZC3H14, PTPRK, IQGAP1, SMARCC1, ULK2, SKIL, SMG7, SQSTM1, UBC, PCM1, NONO, KRT81, CCT4, SLC3A2, AKR1B10, RPL37A, BBX, SLC7A11, MTHFD2, RPS6KC1,
DNAJC5, VEZT, TPT1, RGS20, PTPN14, RABL6, DTD1, SEPTIN7, PDCD6IP, MTDH, RCN1, ASNS, DUSP12, PSMD8, TFCP2, TRIB3, LOC112694756, RPS4X, ACTN1, SVIL, SHMT2, SSR2, EPRS1, SEC31A, COTL1,
ABHD2, CHD1, SERPINB6, TCEA1, FGD6, MAP2K5, PTK2, SWAP70, HACD3, SLC7A5, CLASP1, TENT2, EIF1, PIAS1, YME1L1, ECT2, RAI14, MYOF, CA8, NSD1, CDK6, YEATS2, EXOC4, TXNRD1, EEF2K,
NT5C2, TRIM25, PSMC5, HSPA8, CLIP1, NUP98, BTBD9, CCT7, MYO1E, TRIO, TOP2A, NNMT, USP9X, ZFP36L1, FLII, PPM1G, N4BP2L2, TM4SF1, RPL31, CD151, RIN2, PRRC2C, LRRC59, EEF2, KRT18,
SMURF2, CAP1, LPIN2, DKC1, CUTC, ENO1, PKM, TRIM44, CFLAR, DDAH1, EIF4G2, CPLANE1, PHB1, RUSC2, SLC1A5, IFT88, BCL2L1, BMAL2, GOLGB1, BAIAP2L1, CREB3L2, MAP1B, MED13, UGCG, ZFAND3,
TMSB10, PTPRF, CALM2, GOT2, MYL6, RPS6, RCCD1, LPP, UPP1, RNASE3, AKT3, CDH4, SET, PTRH2, MYO5A, IARS1, SMAD3, SLC39A14, SAE1, FBXO21, BTN3A3, DYM, STC2, ANXA1, SRPK1,
CSNK1A1, EIF2S2, KRT7, LRSAM1, TPM3, PFKP, TJP1, TNFRSF10B, TPI1, GAPDH, RPL13A, KPNB1, SLC35G2, ARIH1, RNASEH1, RRBP1, EFTUD2, CEP63, RPS16, UBE2E2, NPM1, ATXN2, MAP4, ECPAS

Down-regulated or lower (499):
MPV17, GATAD2B, CPPED1, ABCC2, DCTN4, PSD3, SLC12A2, ANKFY1, COPS3, CFDP1, TTC7A, FAM177A1, PLD3, MAP7, SIPA1L3, MCU, COA1, OPA3, UBXN2A, ABLIM1, EVA1C, DIP2B, CLDN2, PCED1B, PDE8A,
TAOK3, IQGAP2, BLVRB, MEGF9, PRKAR1B, GRN, RABGAP1L, NUP210, GPATCH8, CNTN1, CD44, LGALS12, BMPR2, TRAPPC9, KIF3C, ERBIN, MELK, ZMYND8, ACACA, TFDP2, TOPBP1, ZNF638, TMC5, CLU, EPC1,
CPLX2, TGOLN2, SH3PXD2B, SYNE2, CERS6, BIRC6, DOCK1, DHCR24, IDH1, OSBPL9, EPB41L4A, ADAMTS10, THADA, KIAA1958, KLHL5, SBNO1, PPARA, MYO1D, CEACAM6, ANKRD13C, BMPR1A, EFCAB14, PDLIM5, FSTL4, FHIT,
CTSD, RHPN2, ZC3HAV1, FCGBP, TFB2M, FGD4, CUL5, GMDS, ARHGAP32, ARHGAP26, ATP1B3, PTPRG, PIGL, ANXA7, FRMD3, ACLY, GLYR1, MPRIP, FCHSD2, PTPRA, CKAP4, CA12, SLC25A13, ACYP2, ALKBH5,
ERCC6L2, CDK13, ST3GAL3, MAGI3, SH3PXD2A, MUC5AC, FGG, SLC25A2, SIK3, PSMD12, NFAT5, SCARB1, RBPMS, AGAP1, PTGR1, CEMIP2, GTF2F2, NLK, POLD2, DCP1A, ABTB3, TMEM117, RBM39, ARHGAP18, TRA2A,
TNPO3, HEATR5A, PTGS2, EIF4G3, ANXA4, VSIG10, ATE1, MTUS1, ACBD6, HGD, WDR27, ZSWIM6, SMIM14, DSCAM, NFX1, ELF3, KIF18A, GPRIN3, ATP8B1, TGIF1, SH3RF2, SRSF4, TCP1, TBL1XR1, POC1B,
DNM1, HJURP, CCDC14, KAT6B, EFNA5, BMPR1B, KYNU, RDX, CNTNAP3, PRPF3, PRDX1, NDUFS1, PFKFB3, ATP2A2, ARL15, CHKA, BRI3BP, RAD9A, CTDSPL, ELMO1, FTO, LAMB1, LYN, POU2F1, PI4KA,
GOLIM4, TBCK, PARD3, APPBP2, TNS3, PCMTD1, TBC1D1, FZR1, C5, PDE4B, RPS21, CHCHD3, DENND1A, DLG5, TACC2, MUC5B, AHNAK2, LARGE1, NCOA3, MIS18BP1, AOPEP, ASH1L, TTC21B, RPN1, CD109,
PBRM1, RNF19A, CEP112, TUBGCP5, RBMS1, RNF213, MLLT3, LSM14A, MON2, SLC30A5, PDE4D, HDAC8, FTL, WWP1, SEMA4B, JARID2, MCM8, PIK3C2B, MBD5, TMOD3, RPS29, ADGRL2, MARCHF6, GPX2, JMJD1C,
RPS9, PHACTR2, TMEM245, CHD9, AP3B1, LPGAT1, GSE1, VOPP1, HACD2, TCF12, VWA8, CNKSR3, DCDC1, TNRC6B, PMEPA1, SOS2, NSRP1, GTF2IRD1, SDC1, CACNA1D, CSTPP1, TOM1L2, CACNA2D1, SYAP1, ATXN10,
FAM168A, GIPC1, SPATS2L, SLC25A43, KRT8, PAPPA, TNKS, GCC2, PDE10A, HNRNPC, SEPTIN9, SP3, PPP4R1, UBXN7, EML4, EGLN1, AGFG1, ALDH3A1, PARD3B, ZNRF3, ZBTB20, RAB10, PON2, ATP11C, MYO10,
KATNIP, ALDH3A2, AKR1C2, KANSL1, AP2A2, STAG2, NDUFAF6, MYO5C, ZBTB38, TRAM1, LRP11, HP1BP3, OSBPL10, CAMK2D, FANCI, DNAAF9, FBXO11, CYB5B, SENP1, MRTFB, EVL, PSME4, LMNB1, PDE3A, ETFA,
AFG2A, NSMCE2, GNAQ, RAPGEF1, FAM107B, ESYT2, GPC6, GOLM1, EHBP1, ALMS1, PRKCSH, MISP, HIPK2, DNM2, SENP6, MUSK, TBC1D8, BCAS3, SETBP1, POGZ, MAML3, ITGA6, PDE7A, DHRS3, SMIM44,
EPHX1, ZFP36L2, NFIA, NR2F2, SINHCAF, GULP1, KDM5A, TMEM131, RAD21, SEPTIN6, ITM2B, PLCB1, SEL1L3, WDR62, FANCA, AREL1, RARB, TMTC2, RBM47, UBN2, ABCC3, EPS8, DIS3L2, FOXO3, SCD,
LRMDA, MGST3, UBE2H, SLC23A1, STAU2, KTN1, UNC13B, PLAUR, MEF2A, NEB, TAOK1, LTBR, EXOC6B, CARMIL1, WDR82, UBTD2, SRRM1, ALDH1A1, PBX1, ETV6, RPH3AL, FAF2, RNF43, DAPK1, ZMYM2,
PATJ, NBEAL1, FN1, LARS2, INPP4B, FGB, TKT, OLA1, FADS2, ROBO1, TXN2, CUX1, CEP126, FANCC, MPG, FAM117B, CYP24A1, TNS4, NSD2, FRAS1, XPR1, RPS7, SHANK2, TACC1, SLC45A4,
GBE1, NEO1, ZNF207, ZKSCAN1, SOS1, COG7, BCL11B, CXXC1, PRPF38B, MED13L, HKDC1, VPS35L, BSG, PHF20, MYLK, FBXL7, MGST1, BPTF, PCLO, ABL2, PLA2G4A, ABCC4, COL4A4, LTBP1, CPEB2,
SERINC5, CREBBP, TM4SF20, SREBF2, RGS3, GABRB3, PRR11, KDM3B, PHLPP1, GPHN, LLGL2, FKBP5, ASPM, SLC2A13, PLCH1, PARVA, ZCCHC10, PCYOX1, CPT1A, MKLN1, RNF111, MINDY2, RC3H1, PCDH9, CUEDC1,
SFSWAP, PACSIN2, CHRNA5, GCLC, KIF13B, PLPP1, NR3C1, MYO9A, PDZD8, CREB1, TNRC18, GPD2, CARNMT1, RBM20, HOMER2, ZRANB3, NFATC3, HIP1, SSH2, ZNF652, MSI2, PDE7B, ALCAM, WDR33, ATXN7L1,
CNTNAP3B, LGR4, WWTR1, GDNF, CTSB, ELF2, ACSL3, EPB41L1, SPPL2A, THSD7A, MBTD1, FBXL20, ARHGAP12, ALDH3B1, PPP6R3, RTN4RL2, FILIP1, MTCL1, ST6GAL2, NFATC2IP, KNTC1, GTF3C2, ZHX3, PCCA
